Gene set: BRD-A35912562_-666_MCF7_6.0_h_10.0_um
Species: Homo sapiens
Database: Harmonizome dataset LINCS L1000 CMAP Signatures of Differentially Expressed Genes for Small Molecules
Set type: small molecule perturbation
Association: gene-small molecule associations by differential expression of gene following small molecule perturbation
Measurement: gene expression by L1000 assay

Increased expression (17):
- JCHAIN (joining chain of multimeric IgA and IgM)
- GABRE (gamma-aminobutyric acid type A receptor subunit epsilon)
- 1060P11.3
- H1-2 (H1.2 linker histone, cluster member)
- GRIA2 (glutamate ionotropic receptor AMPA type subunit 2)
- KRT81 (keratin 81)
- OPTN (optineurin)
- MPP1 (MAGUK p55 scaffold protein 1)
- PIK3CA (phosphatidylinositol-4,5-bisphosphate 3-kinase catalytic subunit alpha)
- HBE1 (hemoglobin subunit epsilon 1)
- PTGER3 (prostaglandin E receptor 3)
- L1CAM (L1 cell adhesion molecule)
- CXCL11 (C-X-C motif chemokine ligand 11)
- RCAN1 (regulator of calcineurin 1)
- BBOX1 (gamma-butyrobetaine hydroxylase 1)
- CCNB2 (cyclin B2)
- CD58 (CD58 molecule)

Decreased expression (10):
IL13RA2 SCYL3 IL6ST MT1X PGC GRN MMP9 MT1F TFPI CXCL8
